Gene list: Carbidopa (monohydrate)_A-427
Species: Homo sapiens
Database: Harmonizome dataset Tahoe Therapeutics Tahoe 100M Perturbation Atlas
Description: Carbidopa (monohydrate) perturbation in A-427 cell line (Tahoe Therapeutics)
Set type: drug perturbation
Association: gene-drug perturbation associations by differential expression of gene following drug perturbation
Measurement: gene expression by RNA-seq

Increased expression (100):
- NLGN1 (neuroligin 1)
- ROBO2 (roundabout guidance receptor 2)
- LRRTM4 (leucine rich repeat transmembrane neuronal 4)
- VMP1 (vacuole membrane protein 1)
- SEMA3A (semaphorin 3A)
- USP34 (ubiquitin specific peptidase 34)
- NR5A2 (nuclear receptor subfamily 5 group A member 2)
- HERC4 (HECT and RLD domain containing E3 ubiquitin protein ligase 4)
- DKK1 (dickkopf Wnt signaling pathway inhibitor 1)
- BCHE (butyrylcholinesterase)
- PRR16 (proline rich 16)
- BIRC6 (baculoviral IAP repeat containing 6)
- SMC4 (structural maintenance of chromosomes 4)
- HMGA2 (high mobility group AT-hook 2)
- EDARADD (EDAR associated via death domain)
- NHSL1 (NHS like 1)
- TAS2R14 (taste 2 receptor member 14)
- TBC1D5 (TBC1 domain family member 5)
- NEBL (nebulette)
- TMEM123 (transmembrane protein 123)
- TANC2 (tetratricopeptide repeat, ankyrin repeat and coiled-coil containing 2)
- NF1 (neurofibromin 1)
- PITPNC1 (phosphatidylinositol transfer protein cytoplasmic 1)
- PHLDA1 (pleckstrin homology like domain family A member 1)
- SCD (stearoyl-CoA desaturase)
- EPHA6 (EPH receptor A6)
- MGAT4C (MGAT4 family member C)
- AP3B1 (adaptor related protein complex 3 subunit beta 1)
- ERO1A (endoplasmic reticulum oxidoreductase 1 alpha)
- RERE (arginine-glutamic acid dipeptide repeats)
- ITGBL1 (integrin subunit beta like 1)
- EIF4G3 (eukaryotic translation initiation factor 4 gamma 3)
- ZBTB20 (zinc finger and BTB domain containing 20)
- TBC1D32 (TBC1 domain family member 32)
- TMEM41B (transmembrane protein 41B)
- KRR1 (KRR1 small subunit processome component)
- PDE4B (phosphodiesterase 4B)
- FNIP1 (folliculin interacting protein 1)
- CUX1 (cut like homeobox 1)
- TENM3 (teneurin transmembrane protein 3)
- R3HDM1 (R3H domain containing 1)
- GSK3B (glycogen synthase kinase 3 beta)
- PCDH9 (protocadherin 9)
- SEMA3C (semaphorin 3C)
- ZNF292 (zinc finger protein 292)
- ZFAND6 (zinc finger AN1-type containing 6)
- SETD5 (SET domain containing 5)
- ERBB4 (erb-b2 receptor tyrosine kinase 4)
- FUS (FUS DNA/RNA binding protein)
- TBK1 (TANK binding kinase 1)
- MBD5 (methyl-CpG binding domain protein 5)
- DLGAP1 (DLG associated protein 1)
- BPTF (bromodomain PHD finger transcription factor)
- PIK3C2A (phosphatidylinositol-4-phosphate 3-kinase catalytic subunit type 2 alpha)
- MSI2 (musashi RNA binding protein 2)
- SYT1 (synaptotagmin 1)
- TPM4 (tropomyosin 4)
- AGAP1 (ArfGAP with GTPase domain, ankyrin repeat and PH domain 1)
- PIK3CA (phosphatidylinositol-4,5-bisphosphate 3-kinase catalytic subunit alpha)
- DTNA (dystrobrevin alpha)
- DTNB (dystrobrevin beta)
- ANK3 (ankyrin 3)
- STAT3 (signal transducer and activator of transcription 3)
- ANKIB1 (ankyrin repeat and IBR domain containing 1)
- PARD3 (par-3 family cell polarity regulator)
- DDB2 (damage specific DNA binding protein 2)
- LARP1 (La ribonucleoprotein 1, translational regulator)
- SRPK2 (SRSF protein kinase 2)
- NCAM2 (neural cell adhesion molecule 2)
- C2orf42 (chromosome 2 open reading frame 42)
- PARD6B (par-6 family cell polarity regulator beta)
- KHDRBS1 (KH RNA binding domain containing, signal transduction associated 1)
- PHF21A (PHD finger protein 21A)
- BCAS3 (BCAS3 microtubule associated cell migration factor)
- CCDC91 (coiled-coil domain containing 91)
- TMEM144 (transmembrane protein 144)
- ZFR (zinc finger RNA binding protein)
- MICU3 (mitochondrial calcium uptake 3)
- CDK19 (cyclin dependent kinase 19)
- MON2 (MON2 regulator of endosome-to-Golgi trafficking)
- IGF2BP3 (insulin like growth factor 2 mRNA binding protein 3)
- IFIH1 (interferon induced with helicase C domain 1)
- FGF14 (fibroblast growth factor 14)
- KLHL5 (kelch like family member 5)
- PAXBP1 (PAX3 and PAX7 binding protein 1)
- CABIN1 (calcineurin binding protein 1)
- STRN3 (striatin 3)
- RIMS2 (regulating synaptic membrane exocytosis 2)
- GBE1 (1,4-alpha-glucan branching enzyme 1)
- PCNP (PEST proteolytic signal containing nuclear protein)
- SMURF2 (SMAD specific E3 ubiquitin protein ligase 2)
- KIF18B (kinesin family member 18B)
- PCNX1 (pecanex 1)
- CFDP1 (chromatin remodeling protein CFDP1)
- PDGFC (platelet derived growth factor C)
- FSTL5 (follistatin like 5)
- IARS1 (isoleucyl-tRNA synthetase 1)
- ROBO1 (roundabout guidance receptor 1)
- MBTD1 (mbt domain containing 1)
- WWOX (WW domain containing oxidoreductase)

Decreased expression (100):
- HSP90AB1 (heat shock protein 90 alpha family class B member 1)
- NPM1 (nucleophosmin 1)
- GAPDH (glyceraldehyde-3-phosphate dehydrogenase)
- HSP90B1 (heat shock protein 90 beta family member 1)
- HSP90AA1 (heat shock protein 90 alpha family class A member 1)
- RPS2 (ribosomal protein S2)
- ITGB1 (integrin subunit beta 1)
- RPS12 (ribosomal protein S12)
- ANXA1 (annexin A1)
- EIF4A2 (eukaryotic translation initiation factor 4A2)
- EEF1A1 (eukaryotic translation elongation factor 1 alpha 1)
- HSPA8 (heat shock protein family A (Hsp70) member 8)
- ERRFI1 (ERBB receptor feedback inhibitor 1)
- HNRNPA2B1 (heterogeneous nuclear ribonucleoprotein A2/B1)
- TMSB10 (thymosin beta 10)
- IPO7 (importin 7)
- RPL12 (ribosomal protein L12)
- FTL (ferritin light chain)
- PCBP2 (poly(rC) binding protein 2)
- RPL11 (ribosomal protein L11)
- RPLP0 (ribosomal protein lateral stalk subunit P0)
- RPS3 (ribosomal protein S3)
- LMO7 (LIM domain 7)
- POTEF (POTE ankyrin domain family member F)
- DDX5 (DEAD-box helicase 5)
- RACK1 (receptor for activated C kinase 1)
- EEF2 (eukaryotic translation elongation factor 2)
- CLTC (clathrin heavy chain)
- CALM2 (calmodulin 2)
- RPL23 (ribosomal protein L23)
- CUBN (cubilin)
- CCT6A (chaperonin containing TCP1 subunit 6A)
- KIF5B (kinesin family member 5B)
- HNRNPA1 (heterogeneous nuclear ribonucleoprotein A1)
- SPTBN1 (spectrin beta, non-erythrocytic 1)
- RPL19 (ribosomal protein L19)
- SET (SET nuclear proto-oncogene)
- RPL13A (ribosomal protein L13a)
- EIF4G2 (eukaryotic translation initiation factor 4 gamma 2)
- RPS6 (ribosomal protein S6)
- ASPH (aspartate beta-hydroxylase)
- CSNK1A1 (casein kinase 1 alpha 1)
- GOLGA4 (golgin A4)
- BIRC3 (baculoviral IAP repeat containing 3)
- RPL3 (ribosomal protein L3)
- FXR1 (FMR1 autosomal homolog 1)
- YBX3 (Y-box binding protein 3)
- PSMD2 (proteasome 26S subunit ubiquitin receptor, non-ATPase 2)
- RAB10 (RAB10, member RAS oncogene family)
- NCAPD2 (non-SMC condensin I complex subunit D2)
- AFF4 (ALF transcription elongation factor 4)
- UAP1 (UDP-N-acetylglucosamine pyrophosphorylase 1)
- MYL12A (myosin light chain 12A)
- RPL7 (ribosomal protein L7)
- EIF3A (eukaryotic translation initiation factor 3 subunit A)
- PPP6R3 (protein phosphatase 6 regulatory subunit 3)
- LOC112694756 (uncharaterized LOC112694756)
- EEF1G (eukaryotic translation elongation factor 1 gamma)
- RRM2 (ribonucleotide reductase regulatory subunit M2)
- EZR (ezrin)
- TPT1 (tumor protein, translationally-controlled 1)
- DSPP (dentin sialophosphoprotein)
- RPS19 (ribosomal protein S19)
- RPS8 (ribosomal protein S8)
- SERINC1 (serine incorporator 1)
- NIPBL (NIPBL cohesin loading factor)
- MYL6 (myosin light chain 6)
- SQSTM1 (sequestosome 1)
- DNAJC5 (DnaJ heat shock protein family (Hsp40) member C5)
- CALR (calreticulin)
- RPL26 (ribosomal protein L26)
- STARD4 (StAR related lipid transfer domain containing 4)
- RPL38 (ribosomal protein L38)
- EIF4G1 (eukaryotic translation initiation factor 4 gamma 1)
- UBC (ubiquitin C)
- ALDH1A1 (aldehyde dehydrogenase 1 family member A1)
- PDIA6 (protein disulfide isomerase family A member 6)
- KDM3A (lysine demethylase 3A)
- CCN2 (cellular communication network factor 2)
- RSL24D1 (ribosomal L24 domain containing 1)
- ACTG1 (actin gamma 1)
- MARCHF4 (membrane associated ring-CH-type finger 4)
- HNRNPU (heterogeneous nuclear ribonucleoprotein U)
- KTN1 (kinectin 1)
- TPM3 (tropomyosin 3)
- ZNF804A (zinc finger protein 804A)
- BIRC2 (baculoviral IAP repeat containing 2)
- RAB7A (RAB7A, member RAS oncogene family)
- GJA1 (gap junction protein alpha 1)
- DSCAM (DS cell adhesion molecule)
- BRD2 (bromodomain containing 2)
- CANX (calnexin)
- DCBLD2 (discoidin, CUB and LCCL domain containing 2)
- RPLP1 (ribosomal protein lateral stalk subunit P1)
- RPL8 (ribosomal protein L8)
- ATP5F1B (ATP synthase F1 subunit beta)
- RPLP2 (ribosomal protein lateral stalk subunit P2)
- PRKCI (protein kinase C iota)
- PJA2 (praja ring finger ubiquitin ligase 2)
- ICE1 (interactor of little elongation complex ELL subunit 1)
